# BRD-K19220233_JNK-9L_SKBR3_3_h_10_um

Organism: Homo sapiens
Source: Harmonizome dataset LINCS L1000 CMAP Signatures of Differentially Expressed Genes for Small Molecules
Set type: small molecule perturbation
Association: gene-small molecule associations by differential expression of gene following small molecule perturbation
Measurement: gene expression by L1000 assay

Increased expression (70):
- SELENOP (selenoprotein P)
- SMAD2 (SMAD family member 2)
- SH3BP5 (SH3 domain binding protein 5)
- PRKAR2B (protein kinase cAMP-dependent type II regulatory subunit beta)
- WDTC1 (WD and tetratricopeptide repeats 1)
- PDLIM4 (PDZ and LIM domain 4)
- S100P (S100 calcium binding protein P)
- FOSB (FosB proto-oncogene, AP-1 transcription factor subunit)
- AGL (amylo-alpha-1,6-glucosidase and 4-alpha-glucanotransferase)
- ALDOB (aldolase, fructose-bisphosphate B)
- CIT (citron rho-interacting serine/threonine kinase)
- SNAP25 (synaptosome associated protein 25)
- SRPX (sushi repeat containing protein X-linked)
- MMP9 (matrix metallopeptidase 9)
- CHI3L2 (chitinase 3 like 2)
- SEPTIN10 (septin 10)
- SCG5 (secretogranin V)
- ACAA2 (acetyl-CoA acyltransferase 2)
- MYO6 (myosin VI)
- GPX1 (glutathione peroxidase 1)
- NTS (neurotensin)
- SFRP1 (secreted frizzled related protein 1)
- SYNM (synemin)
- MAST4 (microtubule associated serine/threonine kinase family member 4)
- PSMB9 (proteasome 20S subunit beta 9)
- CPS1 (carbamoyl-phosphate synthase 1)
- FST (follistatin)
- APLP1 (amyloid beta precursor like protein 1)
- LGMN (legumain)
- ZSCAN18 (zinc finger and SCAN domain containing 18)
- INA (internexin neuronal intermediate filament protein alpha)
- MAP1B (microtubule associated protein 1B)
- PAPSS1 (3'-phosphoadenosine 5'-phosphosulfate synthase 1)
- ALDH1A3 (aldehyde dehydrogenase 1 family member A3)
- CXCL1 (C-X-C motif chemokine ligand 1)
- CDC42BPA (CDC42 binding protein kinase alpha)
- UGT2B15 (UDP glucuronosyltransferase family 2 member B15)
- STAT6 (signal transducer and activator of transcription 6)
- MAB21L2 (mab-21 like 2)
- TGFBI (transforming growth factor beta induced)
- NDN (necdin, MAGE family member)
- PENK (proenkephalin)
- CADPS2 (calcium dependent secretion activator 2)
- PRKACB (protein kinase cAMP-activated catalytic subunit beta)
- FGF13 (fibroblast growth factor 13)
- ME2 (malic enzyme 2)
- SCPEP1 (serine carboxypeptidase 1)
- GLI2 (GLI family zinc finger 2)
- TSPAN4 (tetraspanin 4)
- CTTN (cortactin)
- LTBP3 (latent transforming growth factor beta binding protein 3)
- TPGS2 (tubulin polyglutamylase complex subunit 2)
- CCNE2 (cyclin E2)
- MSN (moesin)
- UCHL1 (ubiquitin C-terminal hydrolase L1)
- CAV1 (caveolin 1)
- B4GALT6 (beta-1,4-galactosyltransferase 6)
- CXCL3 (C-X-C motif chemokine ligand 3)
- BLNK (B cell linker)
- MYO1B (myosin IB)
- COL3A1 (collagen type III alpha 1 chain)
- KLHL21 (kelch like family member 21)
- RUBCNL (rubicon like autophagy enhancer)
- PRAME (PRAME nuclear receptor transcriptional regulator)
- 1060P11.3
- SPON2 (spondin 2)
- LMO3 (LIM domain only 3)
- MME (membrane metalloendopeptidase)
- EIF5A (eukaryotic translation initiation factor 5A)
- MAOA (monoamine oxidase A)

Decreased expression (85):
- CKS2 (CDC28 protein kinase regulatory subunit 2)
- AURKA (aurora kinase A)
- BAG5 (BAG cochaperone 5)
- HIC2 (HIC ZBTB transcriptional repressor 2)
- SOX4 (SRY-box transcription factor 4)
- MYB (MYB proto-oncogene, transcription factor)
- SCGB2A1 (secretoglobin family 2A member 1)
- ARHGEF3 (Rho guanine nucleotide exchange factor 3)
- IL32 (interleukin 32)
- TLE1 (TLE family member 1, transcriptional corepressor)
- BHLHE41 (basic helix-loop-helix family member e41)
- CA12 (carbonic anhydrase 12)
- PIK3R1 (phosphoinositide-3-kinase regulatory subunit 1)
- NCK1 (NCK adaptor protein 1)
- DKK1 (dickkopf Wnt signaling pathway inhibitor 1)
- CDC25A (cell division cycle 25A)
- EGLN3 (egl-9 family hypoxia inducible factor 3)
- RBM15 (RNA binding motif protein 15)
- PHLDA1 (pleckstrin homology like domain family A member 1)
- SLCO4A1 (solute carrier organic anion transporter family member 4A1)
- TACSTD2 (tumor associated calcium signal transducer 2)
- TIPARP (TCDD inducible poly(ADP-ribose) polymerase)
- RAB11FIP1 (RAB11 family interacting protein 1)
- C6orf62 (chromosome 6 open reading frame 62)
- RRAS2 (RAS related 2)
- ARF6 (ARF GTPase 6)
- PRPF4 (pre-mRNA splicing tri-snRNP complex factor PRPF4)
- IER3 (immediate early response 3)
- TIMM17A (translocase of inner mitochondrial membrane 17A)
- NR2F1 (nuclear receptor subfamily 2 group F member 1)
- SERPINA1 (serpin family A member 1)
- BHLHE40 (basic helix-loop-helix family member e40)
- RAB14 (RAB14, member RAS oncogene family)
- CLDN4 (claudin 4)
- ELF3 (E74 like ETS transcription factor 3)
- TOB1 (transducer of ERBB2, 1)
- MAT2A (methionine adenosyltransferase 2A)
- NOTCH2 (notch receptor 2)
- CITED2 (Cbp/p300 interacting transactivator with ED-rich tail 2)
- CD24 (CD24 molecule)
- HEXIM1 (HEXIM P-TEFb complex subunit 1)
- DNAJB1 (DnaJ heat shock protein family (Hsp40) member B1)
- NUP62 (nucleoporin 62)
- SLC6A14 (solute carrier family 6 member 14)
- F2RL1 (F2R like trypsin receptor 1)
- ARL4A (ARF like GTPase 4A)
- WT1 (WT1 transcription factor)
- KRT19 (keratin 19)
- GATA2 (GATA binding protein 2)
- ID2 (inhibitor of DNA binding 2)
- DDIT4 (DNA damage inducible transcript 4)
- CYCS (cytochrome c, somatic)
- TNS3 (tensin 3)
- ALDH1A1 (aldehyde dehydrogenase 1 family member A1)
- PROS1 (protein S)
- CCN3 (cellular communication network factor 3)
- HSPB8 (heat shock protein family B (small) member 8)
- TSC22D2 (TSC22 domain family member 2)
- BAMBI (BMP and activin membrane bound inhibitor)
- EIF5 (eukaryotic translation initiation factor 5)
- MYC (MYC proto-oncogene, bHLH transcription factor)
- KDM3A (lysine demethylase 3A)
- CCNF (cyclin F)
- OPN3 (opsin 3)
- TM4SF1 (transmembrane 4 L six family member 1)
- ADO (2-aminoethanethiol dioxygenase)
- KLF4 (KLF transcription factor 4)
- DEFB1 (defensin beta 1)
- AHR (aryl hydrocarbon receptor)
- KRT23 (keratin 23)
- MSMO1 (methylsterol monooxygenase 1)
- SLPI (secretory leukocyte peptidase inhibitor)
- AKAP12 (A-kinase anchoring protein 12)
- HES1 (hes family bHLH transcription factor 1)
- NET1 (neuroepithelial cell transforming 1)
- ID1 (inhibitor of DNA binding 1)
- U2AF1 (U2 small nuclear RNA auxiliary factor 1)
- CLU (clusterin)
- CDH6 (cadherin 6)
- TXNIP (thioredoxin interacting protein)
- PPM1D (protein phosphatase, Mg2+/Mn2+ dependent 1D)
- SLC30A1 (solute carrier family 30 member 1)
- CDCA4 (cell division cycle associated 4)
- TLR4 (toll like receptor 4)
- DNTTIP2 (deoxynucleotidyltransferase terminal interacting protein 2)
